Gene list: Rabeprazole-1024 mg/kg in Water-Rat-Liver-1d
Species: Rattus norvegicus
Database: Enrichr library DrugMatrix
Set type: genes differentially expressed in rat or human cells and tissues after a compound
Resource: https://ntp.niehs.nih.gov/drugmatrix/

Up-regulated or higher (279):
Abcb6, Abcc3, Abcc4, Acaa1b, Acaa2, Acadl, Acox1, Acta2, Adh1c, Adora3, Ahcy, Ak3, Akr1a1, Akr1c14, Akr1d1, Akr7a3, Alas1, Aox1, Apoa2, Araf, Atad3a, Tat, Atp5f1c, Atp5mc1, Atp5mc2,
Bcap31, Bola1, Bola3, Bpnt1, C1qbp, Canx, Cavin3, Ccdc86, Cdh17, Cdv3l1, Cebpa, Chst10, Cmbl, Cnn3, Copa, Copz1, Cox5a, Cpt1a, Cpt2, Creg1, Csad, Cstb, Cxcl1, Cyb5a, Cycs,
Cyp1a1, Cyp1a2, Ddx1, Ddx21, Decr1, Dnaja2, Dnajc3, Dohh, Dstn, Ebpl, Eci3, Eef1b2, Eef2, Lbp, Eif2s1, Eif2s2, Eif3a, Eif4a1, Eif4ebp1, Emc3, Enc1, Enpp2, Ephx1, Fabp1, Fam120a,
Fam162a, Fgf2, Fkbp11, Fkbp1a, Fmo5, Fn1, Fth1, Gadd45a, Gar1, Gars1, Gclc, Gclm, Gdf15, Gdi2, Gemin6, Glod5, Glyatl2, Gpat4, Grpel1, Gsr, Gsta2, Gstm1, Gsta3, Gstp1, Gstt3, Haao,
Hacl1, Hadhb, Hmga2, Hmgcr, Hmox1, Hp, Hprt1, Hsd17b2, Hspa8, Hspb8, Hspe1, Iars1, Inhbe, Ipo4, Ipo7, Irak1, Jagn1, Kdelr1, Klf9, Kmt2b, Kti12, L3mbtl2, Lars1, Lcn2, Lgals8,
LOC100125365, Lurap1l, Me1, Men1, Mfn2, Mfsd2a, Mgst1, Mif, Mrpl16, Mrpl17, Mrpl30, Mrpl9, Mrps18b, Msmo1, Msrb1, Myh9, Ndufb10, Nifk, Ninj1, Nlgn2, Nop9, Nploc4, Npm1, Nqo1, Nsun2,
Nudt4, Nudt7, Orm1, Pbld1, Pecr, Pgam1, Pgrmc1, Pkdcc, Plrg1, Pnpla2, Pold4, Popdc2, Ppan, Ppcs, Ppif, Ppp2ca, Ppp2r1b, Ppp4r3a, Prdx1, Psma1, Psma4, Psma5, Psma6, Psmb3, Psmb4,
Psmb7, Psmc1, Psmc2, Psmc4, Psmd12, Psmd2, Psmd3, Psmd4, Psmd5, Psme1, Psme2, Psme4, Ptgr1, Pts, Rab11a, Rab5if, Rack1, Rad23b, Ran, Rcl1, Reep6, Retreg1, Retsat, Rexo2, RGD1561181,
RGD1563521, RGD1564906, Rnps1, Rpl10, Rpl10a, Rpl12, Rpl21, Rpl29, Rpl32, Rpl39, Rpl6, Rps10, Rps15, Rps17, Rps19, Rps20, Rps3a, Rps6, Rpsa, Rraga, Rsl1d1, Rtcb, Scarb1, Sdf2l1, Selenbp1,
Sephs2, Serping1, Sert1, Shmt2, Slc22a1, Slc22a18, Slc25a10, Slc25a3, Slc27a2, Slc38a2, Slc3a2, Slc48a1, Smad5, Sod2, Son, Sorbs1, Srxn1, Stat3, Stbd1, Stmp1, Sult1a1, Tacr1, Tars1, Tbce, Tcp1,
Tfrc, Timm10, Timm8a1, Tmed2, Tmem14c, Tmem205, Tmem41a, Tmem97, Tsku, Tst, Ttc1, Ttn, Tubb4b, Txn1, Ube2b, Ugdh, Ugp2, UGT1A6, Ugt2b15, Ugt2b7, Uso1, Usp14, Vdac2, Wbp2, Wdr12,
Yars1, Ybx1, Zeb1

Down-regulated or lower (321):
Pigr, Gjb1, Pccb, Oaf, Tmem50a, Rida, Smim14, Zfp36l1, Asgr1, Mgat4b, Ethe1, P4hb, Stard10, Ndufb11, Hspb3, Akap4, Sult2a1, Serpina10, Apoa1, Selenop, Vamp4, Nomo1, Rps8, Ctsc, Nit2,
Slc34a2, Slc22a7, Cyp2a2, Acsl4, Dnpep, Cops9, Fahd1, Kynu, Lhpp, Lcat, Park7, Depp1, Fetub, Tarbp2, Hsd17b6, Adtrp, Carhsp1, Tram1, Urah, Prodh1, Acly, Rpl23, Slc10a1, Upb1, Hrg,
Mpst, Pacc1, Cdc42, Slc37a4, Sdhb, Ghdc, Sod1, Gnmt, Nnt, LOC685548, Cyp2e1, Gchfr, Spcs3, Hal, Bkgd, Npc2, Htra1, Nt5e, Bckdhb, Aif1, Cisd3, Cyp2c11, Pon1, Rcbtb2, Pxmp2,
Ei24, Fmo1, St3gal6, Hsbp1, Nfe2l2, Apcs, Lrp1, Tmem176a, Abat, Prelid1, Cd302, Katnbl1, Fads1, Ppp1r3c, Mpc1, Serpini2, Otc, Stt3b, Zfyve21, Cp, Isca2, Rdh7, Os9, Mbl1, Mtarc1,
Adipor2, Dpys, SULT1C1, Maob, F10, Cyp3a18, Uqcrh, Hao2, Csrp1, Ca3, Gk, Cxcl12, Gc, Plg, Esd, Cept1, Vtn, H1f0, Fasn, Abhd8, Kank1, Lamtor2, Itih3, Mgmt, Apoa5,
Clp1, Wfdc2, Sumo3, Cth, Sult1e1, Dusp11, Acadvl, Rnase4, Fcgrt, Map2k5, Lage3, Ndufb5, Tsc22d1, Gls2, Serpina3n, C2, Cyp51, Khk, Tspan12, Slc25a30, Ang, Scp2, Nme3, Nfatc4, Cpb2,
Tyrobp, C4bpb, Tpt1, Tbca, Pdlim1, Cisd1, Lypla1, Srd5a1, Pah, Manba, Cpq, As3mt, Serpina3c, Sec11a, Itih4, Gckr, Echdc2, Ttc13, Abcb11, Acat1, Ccl6, Atp5mc3, Ypel3, C9, Nipsnap1,
Rrp7a, C1qc, Slco2b1, Mat1a, Rnls, Ddc, Apoe, Wbp1l, Ldha, Snx5, Rbp1, Anapc5, Prkd3, Pklr, Tnfrsf9, HSD3B, Nfib, Tln2, Aldh3a2, Tmed9, Stac3, Txnip, Alcam, Ldhal1, Grhpr,
Abi1, Enpp3, Gamt, Mcee, Pck1, Apoc1, Acads, Alas2, Selenof, Pdia5, Prodh2, Fabp7, Asic3, Sparc, Rpl18, Cdh1, Znrf1, Zfand6, Dgat2, Fcna, Plpp3, Cxxc5, C13h1orf115, Dio1, S100a16,
Cideb, Acsl3, Ceacam9, Mtarc2, Hspa5, Abca8a, Lypla2, Ndufs7, Abcc6, Glul, Cdo1, Ndufv2, Nr1h4, Ankrd13c, Hnrnpk, Mtch2, Cpn1, Serp1, Sar1b, Atp5f1a, C1qa, G6pc1, Snw1, Aldh6a1, Serpind1,
Pmvk, Havcr1, Klc4, Alb, Atp6v0b, Mrps5, Tm4sf4, RGD1565889, Amacr, Cfi, Tmed7, RT1-Da, Ces1e, C3, Ivd, Pyroxd2, G0s2, Rarres2, Slc19a2, Gucy1b2, Dram2, Yipf1, Spp2, Hnrnpm, Cyp2c22,
Rai14, Chmp5, Avpr1a, Acad8, Cyp3a23-3a1, Cdc50a, Anapc2, C5h1orf210, Prdx4, Ctsf, Cd74, Clpx, Pgap6, Plbd2, Serpina3m, Sars1, Rab38, Adi1, Bri3, Pttg1ip, Lipc, LOC120101643, Dcxr, Icam1, Skap2,
Gabarap, Slc39a8, Anapc11, Hsd3b7, Mxd4, Pemt, Copb2, Vps51, Arhgef19, Pnrc1, Rnf128, Gbe1, Thap3, Tmem256, Nrep, Fbxo9, Baat, Arf5, Serf2, Dab2ip, Vegfa
